Gene list: ARF4
Organism: Homo sapiens
Source: Harmonizome dataset CM4AI KOLF21J CRISPRi Gene Perturbation Atlas
Set type: gene perturbation
Association: gene-gene perturbation associations by differential expression of gene A following perturbation of gene B
Measurement: gene expression by RNA-seq
ADP-ribosylation factor 4. This gene is a member of the human ARF gene family whose members encode small guanine nucleotide-binding proteins that stimulate the ADP-ribosyltransferase activity of cholera toxin and play a role in vesicular trafficking and as activators of phospholipase D. The gene products include 5 ARF proteins and 11 ARF-like proteins and constitute one family of the RAS superfamily. The ARF proteins are categorized as class I, class II and class III; this gene is a class II member. The members of each class share a common gene organization. The ARF4 gene spans approximately 12kb and contains six exons and five introns. This gene is the most divergent member of the human ARFs. Conflicting map positions at 3p14 or 3p21 have been reported for this gene. [provided by RefSeq, Jul 2008] (NCBI Entrez Gene Database, 378)

Increased expression (237):
ASB9, ACSBG2, C2CD4A, HEPHL1, ZNF467, WFDC8, LPO, TACSTD2, CFAP52, C16orf78, LRG1, TEX19, BTLA, THEM5, FOXD1, SPI1, ASGR2, GREP1, CRYGN, COL19A1, DNAI7, CSDC2, FGD2, SLC5A7, UCN,
GABRA4, ENPP6, ENTHD1, COLEC10, PAX4, PDZD9, OR10A6, WNK4, IZUMO3, SLC46A3, OR52A5, CIITA, MFAP4, CRYGC, CRYGB, PRDM13, LGALS2, MRC1, HMX3, GSTT2, OIT3, LRRC63, TRIM74, ANKK1, BRINP2,
CA7, ADAMTSL5, PTGER1, C9orf152, RGPD3, RLN3, MAGED4, SPAG8, FAM240C, PDC, TBC1D3B, CYP2C9, IQCF2, SLC25A2, WDR64, CATSPERH, UGT2B7, OR7D2, DNAAF1, MCHR1, DEFB109B, PRRT1B, H2BK1, RHEX, HOATZ,
PLAAT2, SLURP2, LOC112694756, VSIR, IL16, SASH3, ERVFRD-1, DMP1, IL36G, ELAVL4, ZNF98, NTRK1, CFHR3, GJA4, SIX2, CALCA, FCER2, GLP2R, APOBEC4, FANCF, TFEC, OVOL3, IL6, PDZK1IP1, SCRT2,
ANXA13, TMPRSS11F, FGF8, ISLR, DNAJB13, LRRC46, PRR35, FCN1, SLC4A1, AGAP2, B4GALNT2, C5AR2, NUTM2B, VAV1, PPEF2, GPBAR1, SPATA9, CYP8B1, EFCAB9, ASB5, COX7B2, HUS1B, CATIP, CPSF4L, CTAGE9,
THTPA, MAMDC4, DQX1, PKDREJ, MUC7, FSHR, TGM6, GPRC5D, AMPD1, DKK2, CYP4B1, SMCO1, SPDEF, GPR149, NPR3, ORM2, POU4F1, GHRH, ANXA2R, PSD2, LKAAEAR1, OR51I2, DNAH8, OR5AC2, LAMP3,
PCDHGA11, HOXA13, ANKRD30A, OPTC, SSC5D, IPO4, SLC16A8, MON1A, EDEM3, ZFC3H1, CTSH, ULK2, GABRP, TEKT3, CYP1B1, CEP128, TSR2, WDR82, SPINT2, PALB2, HECA, PENK, RRP1B, SCRN2, ZEB1,
MAGEL2, SPDYE2B, MOB3C, RHOBTB3, SELENON, NTPCR, PYROXD2, CCT2, GLG1, FANCC, EXTL1, CMPK1, EFNA5, SC5D, ATIC, ZNF362, LIN9, APIP, CFAP61, SLFN12, CCDC32, PRKAR2B, ANGEL2, NDST1, ACTR1A,
PLEKHA6, ABI1, LAPTM4A, E2F4, DESI2, TACO1, TRIM44, TFAP2E, ITFG2, HNRNPA1, NME7, POLR1D, MICAL1, PSRC1, SERP1, MDN1, TLCD1, MATCAP1, KCTD20, MTLN, PRRC2A, VAMP5, DHX38, CNN2, UGDH,
SLC25A3, SSBP1, MMP28, PRKCB, AURKA, CLIC1, UBE4A, RAB30, TIMM10, CYSRT1, E2F1, PRKG2

Decreased expression (120):
- COLQ (collagen like tail subunit of asymmetric acetylcholinesterase)
- CCDC152 (coiled-coil domain containing 152)
- AMY2B (amylase alpha 2B)
- BCAS1 (brain enriched myelin associated protein 1)
- FAM194C (family with sequence similarity 194 member C)
- ARF4 (ARF GTPase 4)
- PROM2 (prominin 2)
- TRAM1L1 (translocation associated membrane protein 1 like 1)
- DNAJB7 (DnaJ heat shock protein family (Hsp40) member B7)
- NICN1 (nicolin 1, tubulin polyglutamylase complex subunit)
- RSPH10B2 (radial spoke head 10 homolog B2)
- SMKR1 (small lysine rich protein 1)
- SLC9C2 (solute carrier family 9 member C2 (putative))
- HSD17B13 (hydroxysteroid 17-beta dehydrogenase 13)
- KHDC3L (KH domain containing 3 like, subcortical maternal complex member)
- POTEF (POTE ankyrin domain family member F)
- CHAD (chondroadherin)
- SLC10A4 (solute carrier family 10 member 4)
- SOST (sclerostin)
- TSLP (thymic stromal lymphopoietin)
- SLC23A1 (solute carrier family 23 member 1)
- PKD1L1 (polycystin 1 like 1, transient receptor potential channel interacting)
- TMOD4 (tropomodulin 4)
- MAGIX (MAGI family member, X-linked)
- PLA2G5 (phospholipase A2 group V)
- C4orf50 (chromosome 4 open reading frame 50)
- ARMC12 (armadillo repeat containing 12)
- MTMR11 (myotubularin related protein 11)
- TLR3 (toll like receptor 3)
- S1PR5 (sphingosine-1-phosphate receptor 5)
- SLC6A20 (solute carrier family 6 member 20)
- MSX1 (msh homeobox 1)
- ARL13A (ARF like GTPase 13A)
- LRRTM2 (leucine rich repeat transmembrane neuronal 2)
- ATP13A4 (ATPase 13A4)
- KLHL34 (kelch like family member 34)
- ALDH1A2 (aldehyde dehydrogenase 1 family member A2)
- ZNF177 (zinc finger protein 177)
- ZFP91 (ZFP91 zinc finger protein, atypical E3 ubiquitin ligase)
- POU5F2 (POU domain class 5, transcription factor 2)
- SLC4A10 (solute carrier family 4 member 10)
- LIF (LIF interleukin 6 family cytokine)
- LCA5 (lebercilin LCA5)
- PIGT (phosphatidylinositol glycan anchor biosynthesis class T)
- RALYL (RALY RNA binding protein like)
- PGAP4 (post-GPI attachment to proteins GalNAc transferase 4)
- RYR2 (ryanodine receptor 2)
- PTGFRN (prostaglandin F2 receptor inhibitor)
- SMARCD3 (SWI/SNF related BAF chromatin remodeling complex subunit D3)
- PMP22 (peripheral myelin protein 22)
- UBA6 (ubiquitin like modifier activating enzyme 6)
- PIP4K2A (phosphatidylinositol-5-phosphate 4-kinase type 2 alpha)
- BMPR2 (bone morphogenetic protein receptor type 2)
- LNPK (lunapark, ER junction formation factor)
- IPPK (inositol-pentakisphosphate 2-kinase)
- CWF19L2 (CWF19 like cell cycle control factor 2)
- DEF6 (DEF6 guanine nucleotide exchange factor)
- INPP5B (inositol polyphosphate-5-phosphatase B)
- RAB11FIP2 (RAB11 family interacting protein 2)
- EPN2 (epsin 2)
- SEC24D (SEC24 homolog D, COPII component)
- PRKCZ (protein kinase C zeta)
- PSMD14 (proteasome 26S subunit, non-ATPase 14)
- TIMCC (TIM double twin CX3C motif chaperone)
- DRAM1 (DNA damage regulated autophagy modulator 1)
- GPR87 (G protein-coupled receptor 87)
- RGS22 (regulator of G protein signaling 22)
- TMEM253 (transmembrane protein 253)
- PCDH20 (protocadherin 20)
- PLD5 (phospholipase D family member 5)
- UPK1A (uroplakin 1A)
- FAXDC2 (fatty acid hydroxylase domain containing 2)
- ZDHHC5 (zDHHC palmitoyltransferase 5)
- PHLDB2 (pleckstrin homology like domain family B member 2)
- NRBP2 (nuclear receptor binding protein 2)
- PRSS3 (serine protease 3)
- CCDC73 (coiled-coil domain containing 73)
- H3C6 (H3 clustered histone 6)
- FLT4 (fms related receptor tyrosine kinase 4)
- SCN1A (sodium voltage-gated channel alpha subunit 1)
- CKMT1A (creatine kinase, mitochondrial 1A)
- THAP4 (THAP domain containing 4)
- VRK2 (VRK serine/threonine kinase 2)
- KLF7 (KLF transcription factor 7)
- SPDYE16 (speedy/RINGO cell cycle regulator family member E16)
- DNAH5 (dynein axonemal heavy chain 5)
- ADH4 (alcohol dehydrogenase 4 (class II), pi polypeptide)
- MGAT4C (MGAT4 family member C)
- C1R (complement C1r)
- PPP2R3A (protein phosphatase 2 regulatory subunit B''alpha)
- SMOC1 (SPARC related modular calcium binding 1)
- GDF15 (growth differentiation factor 15)
- INSYN2B (inhibitory synaptic factor family member 2B)
- CYCS (cytochrome c, somatic)
- ZNF837 (zinc finger protein 837)
- MKX (mohawk homeobox)
- UGP2 (UDP-glucose pyrophosphorylase 2)
- PLEKHA3 (pleckstrin homology domain containing A3)
- MAPK4 (mitogen-activated protein kinase 4)
- SFXN5 (sideroflexin 5)
- CCDC137 (coiled-coil domain containing 137)
- PARM1 (prostate androgen-regulated mucin-like protein 1)
- VPS53 (VPS53 subunit of GARP complex)
- FCHSD2 (FCH and double SH3 domains 2)
- CCDC39 (coiled-coil domain 39 molecular ruler complex subunit)
- SPDYA (speedy/RINGO cell cycle regulator family member A)
- LIN52 (lin-52 DREAM MuvB core complex component)
- ACAP2 (ArfGAP with coiled-coil, ankyrin repeat and PH domains 2)
- COL5A1 (collagen type V alpha 1 chain)
- CAP2 (cyclase associated actin cytoskeleton regulatory protein 2)
- METTL9 (methyltransferase 9, His-X-His N1(pi)-histidine)
- GPATCH2L (G-patch domain containing 2 like)
- FAM168A (family with sequence similarity 168 member A)
- NEBL (nebulette)
- DYM (dymeclin)
- ZSWIM6 (zinc finger SWIM-type containing 6)
- RGL2 (ral guanine nucleotide dissociation stimulator like 2)
- CHST11 (carbohydrate sulfotransferase 11)
- ARPIN (actin related protein 2/3 complex inhibitor)
- CEP70 (centrosomal protein 70)
